BRD-K20492338_2-(2-amino-1H-benzo[d]imidazol-1-yl)-N-benzylquinazolin-4-amine KUC108873N_MCF7_24.0_h_10.0_um
Homo sapiens, Harmonizome dataset LINCS L1000 CMAP Signatures of Differentially Expressed Genes for Small Molecules

Set type: small molecule perturbation
Association: gene-small molecule associations by differential expression of gene following small molecule perturbation
Measurement: gene expression by L1000 assay

Increased expression (97):
MYH10, LYZ, PEG10, ROBO1, MME, LRRC15, ANXA1, ACKR3, THEMIS2, CPD, ZFP36L2, STC1, H2AC6, KRT23, ARL4C, LGALS1, ST6GALNAC5, CAMK2N1, DOK5, SERPINA1, TPM2, SAMSN1, BCL6, SULF1, IGF2BP3,
LPAR6, ADAM12, MEIS2, HOXB6, CHI3L1, HSPA6, HMGCS1, ZNF652, CD44, ATM, HCAR3, HES1, COL11A1, VEGFA, ALB, ZNF91, RGS5, PLIN2, RGCC, GREM1, S100A8, 1060P11.3, PTGS1, PTN, TF,
ALOX5, RAP1GAP, SCG2, XIST, ARHGEF3, RNF128, SLC2A3, TWIST1, CADM1, VCAN, GUSBP3, RCBTB2, ADM, MUC16, LRRC17, CD9, DDIT4, AZGP1, IER5, TPP1, SCGB1D2, TNFRSF21, SCGB2A1, RGS10, SLC12A8,
NCF2, ZFPM2, TRIM2, GAGE3, FAM117A, SHB, TMEM158, CD93, PLK2, ALOX5AP, SAT1, SGK1, SERPINF1, CCN2, NPTX2, NFE2, NIBAN1, RRS1, DPYSL3, KCNJ2, HOXB2, COL4A5

Decreased expression (76):
- MGLL (monoglyceride lipase)
- CDC25A (cell division cycle 25A)
- MCOLN1 (mucolipin TRP cation channel 1)
- HDGFL3 (HDGF like 3)
- GZMK (granzyme K)
- IGLL1 (immunoglobulin lambda like polypeptide 1)
- STOM (stomatin)
- PBK (PDZ binding kinase)
- EFNB2 (ephrin B2)
- HOPX (HOP homeobox)
- SLC27A2 (solute carrier family 27 member 2)
- CD59 (CD59 molecule (CD59 blood group))
- VRK1 (VRK serine/threonine kinase 1)
- CLTB (clathrin light chain B)
- TLCD3A (TLC domain containing 3A)
- PLAC8 (placenta associated 8)
- HLA-DQB1 (major histocompatibility complex, class II, DQ beta 1)
- SPRR1A (small proline rich protein 1A)
- TSPAN13 (tetraspanin 13)
- CCNB2 (cyclin B2)
- NUP98 (nucleoporin 98 and 96 precursor)
- RNF167 (ring finger protein 167)
- DDX3Y (DEAD-box helicase 3 Y-linked)
- EIF1AY (eukaryotic translation initiation factor 1A Y-linked)
- IGHM (immunoglobulin heavy constant mu)
- SPTBN1 (spectrin beta, non-erythrocytic 1)
- CXCL12 (C-X-C motif chemokine ligand 12)
- ODC1 (ornithine decarboxylase 1)
- ITM2A (integral membrane protein 2A)
- RHCG (Rh family C glycoprotein)
- NFIB (nuclear factor I B)
- OPN3 (opsin 3)
- HOXC6 (homeobox C6)
- UBE2S (ubiquitin conjugating enzyme E2 S)
- CCL19 (C-C motif chemokine ligand 19)
- KIF14 (kinesin family member 14)
- CPS1 (carbamoyl-phosphate synthase 1)
- JPT1 (Jupiter microtubule associated homolog 1)
- GPX3 (glutathione peroxidase 3)
- FOLR1 (folate receptor alpha)
- PLK1 (polo like kinase 1)
- HLA-DQA1 (major histocompatibility complex, class II, DQ alpha 1)
- ARL6IP1 (ARL6 interacting reticulophagy regulator 1)
- KRT16 (keratin 16)
- CCNA2 (cyclin A2)
- CDKN2A (cyclin dependent kinase inhibitor 2A)
- CA12 (carbonic anhydrase 12)
- ASF1B (anti-silencing function 1B histone chaperone)
- TSPAN8 (tetraspanin 8)
- MALL (mal, T cell differentiation protein like)
- CTTN (cortactin)
- TSPAN4 (tetraspanin 4)
- PTGDS (prostaglandin D2 synthase)
- FABP5 (fatty acid binding protein 5)
- POLE2 (DNA polymerase epsilon 2, accessory subunit)
- SELL (selectin L)
- HACD2 (3-hydroxyacyl-CoA dehydratase 2)
- AGR2 (anterior gradient 2, protein disulphide isomerase family member)
- IGFBP7 (insulin like growth factor binding protein 7)
- CIT (citron rho-interacting serine/threonine kinase)
- CDKN3 (cyclin dependent kinase inhibitor 3)
- PRSS3 (serine protease 3)
- IGKV1-5 (immunoglobulin kappa variable 1-5)
- SPINK5 (serine peptidase inhibitor Kazal type 5)
- EFEMP1 (EGF-like fibulin extracellular matrix protein 1)
- SCEL (sciellin)
- REEP5 (receptor accessory protein 5)
- SPRR1B (small proline rich protein 1B)
- TGFBR2 (transforming growth factor beta receptor 2)
- NPR3 (natriuretic peptide receptor 3)
- IGFBP4 (insulin like growth factor binding protein 4)
- HPRT1 (hypoxanthine phosphoribosyltransferase 1)
- PUF60 (poly(U) binding splicing factor 60)
- ANP32E (acidic nuclear phosphoprotein 32 family member E)
- PRKCZ (protein kinase C zeta)
- CDC42 (cell division cycle 42)
